BF-55-JR43_0.1uM
Homo sapiens, Harmonizome dataset NIBR DRUG-seq U2OS MoA Box Gene Expression Profiles

Dose=0.1uM, (3R)-1-[[3-[[(1S)-1-(4-chloro-3-methylphenyl)-2,2,2-trifluoroethyl]amino]-2,6-dimethylphenyl]methyl]pyrrolidine-3-carboxylic acid, S1PR1 antagonist targeting S1PR1 (Novartis, 53340800)

Link: https://pubchem.ncbi.nlm.nih.gov/compound/53340800
Set type: drug perturbation
Association: gene-drug perturbation associations by differential expression of gene following drug perturbation
Measurement: gene expression by RNA-seq

Increased expression (15):
UBC, RPLP2, FAU, RPS29, MYL12B, RPL38, RPL37A, CCT5, RPS21, TIMP1, ATP5F1E, ROMO1, PSMB1, UQCR11, RPL31

Decreased expression (3):
- MBOAT7 (membrane bound acylglycerophosphatidylinositol O-acyltransferase MBOAT7)
- GNAI2 (G protein subunit alpha i2)
- ATP6V0C (ATPase H+ transporting V0 subunit c)
